Gene set: SR-142948
Species: Homo sapiens
Database: Enrichr library LINCS L1000 Chem Pert Consensus Sigs
Set type: genes differentially expressed after treatment with a drug or compound
Resource: https://maayanlab.cloud/sigcom-lincs/#/Download

Up-regulated or higher (249):
CDK6, ITGA10, TUBG1, PXMP2, MMP7, ID3, SULF1, NMU, OGT, KCTD12, GPR37, NKG7, GABRE, E2F2, MDM4, DDX3Y, PPP1R3C, TKTL1, TGM2, MAMLD1, MAGEB2, C1QB, RRM2, NDUFA1, LMO4,
MGP, TWSG1, CTNND1, SCRG1, PPP1R16B, RFC5, MRC2, BTBD3, MOXD1, NRP1, LCN2, LUC7L3, RPL10, MAGEA1, CNN1, SYNM, TGFBI, PSMD10, RALGDS, LDHB, VCAM1, PLAU, WFDC2, NUSAP1, CD1E,
KIF20A, MAGEA3, MRPS2, SMAD4, RHOBTB1, RLN1, STC1, AXL, TUBB6, KRT18, TP53I3, MAP4K4, ALDH1A3, MYO6, KDM7A, PCLAF, TENT4A, NNMT, C1R, AHNAK2, USP7, SRGN, PMP22, TARDBP, RUVBL2,
ZNF532, SLC3A1, COX6B1, SOX17, CES1, SGK1, RCBTB2, CA2, MET, C3, PARP2, EFHC1, PRPS2, HDGFL3, NCBP1, MEX3D, MKI67, MBOAT2, SLC20A1, EML3, TCN1, GALNT6, ADAM19, DLGAP5, LAMC1,
CDCP1, A2M, SHC1, ADA, WWTR1, CTSC, DLD, PLAAT4, DYNLT1, MBD4, PLPP2, FABP5, NPC2, ADGRL2, MAOB, AQP1, RPS4Y1, SOD2, CASP2, MTRR, ELOB, UBQLN2, MECOM, CDC20, C1S,
RGS13, GTF2A2, MAGEA12, PRAME, UBE3C, POLR2I, IL1R2, F13A1, FOXF1, MDFIC, CDK1, ALOX5AP, LIPF, EDN3, LMNB1, POSTN, LTF, CFI, PRP4K, FMOD, RSRP1, CAPRIN2, SH3TC1, HMGN3, CD58,
TGFBR2, BAD, SCGB2A1, CHEK1, HP, SCG5, ANKRD27, SERPINE2, BMX, ZFC3H1, IL13RA2, ACAD8, SENP6, PMEPA1, KPNA4, RSU1, PRSS21, G0S2, ME2, CSRP1, ODC1, CPOX, ATP10D, COL4A5, MAGEA6,
DPY19L1, UQCR11, IPO13, DES, EMILIN1, COL15A1, EFNA1, SNX7, KRT5, WIPF1, MFAP2, TFF3, PAK1, LAPTM5, MAP2K6, DMTF1, FHL1, SLC39A8, ALDH1A1, PDLIM4, HERC2, STX1A, MAPK1IP1L, CLDND1, LGALS1,
TPSAB1, SFRP1, MYH11, TACSTD2, MRPL16, CNTNAP1, CCDC86, IFI16, BCHE, EFHD2, CHI3L1, PIN1, SELENBP1, JMJD6, UBAC1, SPARCL1, CASP8, PTPN3, RAC2, SATB2, CD34, MAPK1, COL4A6, TRIP13, ALDH3A1,
PLA1A, TSC22D1, ALG13, IGFBP2, HLA-DQB1, SKP2, CAMP, HEY1, EXOSC4, MAD2L1, NETO2, IL1R1, CYP4F3, ANXA1, KDM5D, FLI1, TYROBP, STK38L, KRT8, CILP, HMGB3, NCAPH, SERPINF1, YTHDC2

Down-regulated or lower (244):
ABHD2, ADAM10, ADAMTS5, AFP, AFTPH, AKAP7, AKIRIN1, AMOTL2, AOX1, AQP3, ARPP19, ATF3, ATF4, BANK1, BASP1, BCAS1, BCAS2, BEX1, BPHL, BTG1, CALML5, CAP2, CCN3, CCR7, CD14,
CDO1, CHGB, CLDN6, CLGN, CLIC3, CLIC5, COQ8A, CRK, CRMP1, CTSK, CUEDC1, CXCL10, CXCL13, CYCS, CYFIP2, CYP1A1, CYP1B1, CYP4B1, CYP51A1, DAXX, DDAH2, DDIT4, DDX21, DEGS1, DEK,
DHCR24, DNAJB9, DNAJC12, DSP, EDNRB, EIF3E, EIF5A, ENPP1, ENPP4, EPB41L3, ERAP2, F5, FADS2, FBXO2, FDX1, FGG, FMO1, FOSB, GDF15, GDI2, GLTP, GNS, GPM6A, GPR183, GPX3,
GTPBP2, HAL, HEPH, HERC5, HNMT, ID4, IDI1, IFI44L, IFI6, IFIT1, IFIT2, IFIT3, IL6R, IL7R, IMPDH2, INA, INPP5F, INSM1, INSR, IRF7, ISG15, JUND, KAZN, KCNN2, KIAA0319L,
KIF5B, KLF11, KLF6, KYNU, LAMP3, LAPTM4B, LCK, LEPROT, LHFPL6, LITAF, LMNA, LRRN3, LTB, LYRM2, MAPK13, MAPK6, MARCKS, MMP10, MMP19, MSMO1, MX1, MX2, NADK, NANOG, NAP1L3,
NEBL, NEFH, NEFM, NELL2, NEU1, NFATC3, NFKBIB, NNAT, NPDC1, NPM1, NPY1R, NR1D2, NR4A2, NT5C2, NT5DC2, NVL, OAS1, OASL, P4HB, PBX1, PBX3, PCYOX1, PDPK1, PEG10, PEG3,
PER3, PF4, PGAM1, PGLS, PHACTR2, PHACTR4, PIM1, PKIA, PLCB3, PLIN3, PLPP3, POU2AF1, PPA1, PPP2R5E, PPP3CB, PTP4A2, RAB11FIP1, RAB25, RAB9A, RASA4, RBM3, RBM47, RCAN1, RFNG, RNF139,
RPL14, RPN2, RRAGC, RRAGD, RSAD2, RTN1, RTN4, S100A7, S100A9, SAR1A, SASH1, SCAF11, SCAND1, SCD, SDC2, SEMA6A, SERINC1, SERINC5, SERPINI1, SFXN3, SH3YL1, SLAMF7, SLC25A6, SLC27A2, SLC38A1,
SMAD1, SMAD3, SNX10, SORBS2, SOWAHC, SPINT1, SPOCK2, SQLE, SQSTM1, SRC, STUB1, TBX3, TCEAL2, TENT5A, TESK1, TFRC, TGFBR3, THBS1, TIMM9, TIMP4, TM7SF2, TNFAIP6, TNFSF10, TNNI2, TOMM20,
TOX3, TRIM29, TUBB2A, TUBB2B, TUBD1, TXNIP, TYRP1, UGDH, USP18, VNN1, WBP1L, XBP1, ZIC1, ZKSCAN1, ZMAT3, ZNF331, ZNF430, ZNF44, ZNF91
